Gene list: CPC006 OV7 6H-parthenolide-20.0
Species: Homo sapiens
Database: Enrichr library LINCS L1000 Chem Pert
Set type: genes differentially expressed after treatment with a drug or compound
Resource: https://clue.io/

Up-regulated or higher (80):
- ADH1B (alcohol dehydrogenase 1B (class I), beta polypeptide)
- AKAP8L (A-kinase anchoring protein 8 like)
- AMOT (angiomotin)
- ANK1 (ankyrin 1)
- ANKRD36BP2 (ankyrin repeat domain 36B pseudogene 2)
- AP2S1 (adaptor related protein complex 2 subunit sigma 1)
- APBA1 (amyloid beta precursor protein binding family A member 1)
- APOE (apolipoprotein E)
- ARIH1 (ariadne RBR E3 ubiquitin protein ligase 1)
- ATP11A (ATPase phospholipid transporting 11A)
- BSPRY (B-box and SPRY domain containing)
- C11orf71 (chromosome 11 open reading frame 71)
- CAB39 (calcium binding protein 39)
- CALU (calumenin)
- CASP1 (caspase 1)
- CCDC59 (coiled-coil domain containing 59)
- CCDC6 (coiled-coil domain containing 6)
- CCL17 (C-C motif chemokine ligand 17)
- CD40 (CD40 molecule)
- CFH (complement factor H)
- CLOCK (clock circadian regulator)
- CYB561 (cytochrome b561)
- CYP4F11 (cytochrome P450 family 4 subfamily F member 11)
- DDB2 (damage specific DNA binding protein 2)
- DECR2 (2,4-dienoyl-CoA reductase 2)
- DICER1 (dicer 1, ribonuclease III)
- DMWD (DM1 locus, WD repeat containing)
- DPT (dermatopontin)
- DTNA (dystrobrevin alpha)
- E2F3 (E2F transcription factor 3)
- ERG (ETS transcription factor ERG)
- FERMT2 (FERM domain containing kindlin 2)
- FGF6 (fibroblast growth factor 6)
- FOXC2 (forkhead box C2)
- GAR1 (GAR1 ribonucleoprotein)
- GM2A (ganglioside GM2 activator)
- GOLGA2 (golgin A2)
- GRK6 (G protein-coupled receptor kinase 6)
- HAVCR1 (hepatitis A virus cellular receptor 1)
- HERC6 (HECT and RLD domain containing E3 ubiquitin protein ligase family member 6)
- HSP90B1 (heat shock protein 90 beta family member 1)
- HTR5A (5-hydroxytryptamine receptor 5A)
- IGHM (immunoglobulin heavy constant mu)
- IPO13 (importin 13)
- JPT2 (Jupiter microtubule associated homolog 2)
- KCNMA1 (potassium calcium-activated channel subfamily M alpha 1)
- LHFPL6 (LHFPL tetraspan subfamily member 6)
- NFIB (nuclear factor I B)
- NPFFR1 (neuropeptide FF receptor 1)
- NPM1 (nucleophosmin 1)
- NPY (neuropeptide Y)
- NREP (neuronal regeneration related protein)
- NRG1 (neuregulin 1)
- NT5C (5', 3'-nucleotidase, cytosolic)
- NUP93 (nucleoporin 93)
- PHGDH (phosphoglycerate dehydrogenase)
- POLD4 (DNA polymerase delta 4, accessory subunit)
- POU3F1 (POU class 3 homeobox 1)
- PPARG (peroxisome proliferator activated receptor gamma)
- PPP1CC (protein phosphatase 1 catalytic subunit gamma)
- PRCP (prolylcarboxypeptidase)
- PTK2B (protein tyrosine kinase 2 beta)
- PTPRC (protein tyrosine phosphatase receptor type C)
- RASA1 (RAS p21 protein activator 1)
- SASH3 (SAM and SH3 domain containing 3)
- SMYD3 (SET and MYND domain containing 3)
- STAT1 (signal transducer and activator of transcription 1)
- SUB1 (SUB1 regulator of transcription)
- SUV39H1 (SUV39H1 histone lysine methyltransferase)
- SYNRG (synergin gamma)
- TAOK2 (TAO kinase 2)
- TERF2IP (TERF2 interacting protein)
- TLCD3A (TLC domain containing 3A)
- UBE2C (ubiquitin conjugating enzyme E2 C)
- UTP14A (UTP14A small subunit processome component)
- XPO7 (exportin 7)
- ZNF329 (zinc finger protein 329)
- ZNF492 (zinc finger protein 492)
- ZNF586 (zinc finger protein 586)
- ZW10 (zw10 kinetochore protein)

Down-regulated or lower (94):
- ACSBG1 (acyl-CoA synthetase bubblegum family member 1)
- ACTL7A (actin like 7A)
- AGPAT4 (1-acylglycerol-3-phosphate O-acyltransferase 4)
- AKR1C3 (aldo-keto reductase family 1 member C3)
- AKT3 (AKT serine/threonine kinase 3)
- ALDH3B1 (aldehyde dehydrogenase 3 family member B1)
- AMACR (alpha-methylacyl-CoA racemase)
- ANKRD46 (ankyrin repeat domain 46)
- ANXA11 (annexin A11)
- APMAP (adipocyte plasma membrane associated protein)
- AQP1 (aquaporin 1 (Colton blood group))
- ARHGAP33 (Rho GTPase activating protein 33)
- ARID5B (AT-rich interaction domain 5B)
- ARL3 (ARF like GTPase 3)
- ARTN (artemin)
- ASB4 (ankyrin repeat and SOCS box containing 4)
- ATP6V0E1 (ATPase H+ transporting V0 subunit e1)
- ATP6V1C1 (ATPase H+ transporting V1 subunit C1)
- ATP6V1G1 (ATPase H+ transporting V1 subunit G1)
- ATRAID (all-trans retinoic acid induced differentiation factor)
- ATXN7L1 (ataxin 7 like 1)
- BCKDK (branched chain keto acid dehydrogenase kinase)
- BCL10 (BCL10 immune signaling adaptor)
- BHLHE40 (basic helix-loop-helix family member e40)
- BHMT2 (betaine--homocysteine S-methyltransferase 2)
- BLOC1S1 (biogenesis of lysosomal organelles complex 1 subunit 1)
- BMP7 (bone morphogenetic protein 7)
- BTF3 (basic transcription factor 3)
- C2CD2L (C2CD2 like)
- CACFD1 (calcium channel flower domain containing 1)
- CACNG4 (calcium voltage-gated channel auxiliary subunit gamma 4)
- CAPNS1 (calpain small subunit 1)
- CAPRIN1 (cell cycle associated protein 1)
- CCDC33 (coiled-coil domain containing 33)
- CCDC81 (coiled-coil domain containing 81)
- CDC14A (cell division cycle 14A)
- CDC14B (cell division cycle 14B)
- CDH17 (cadherin 17)
- CEACAM1 (CEA cell adhesion molecule 1)
- CEBPE (CCAAT enhancer binding protein epsilon)
- CENPN (centromere protein N)
- CENPS (centromere protein S)
- CLN3 (CLN3 lysosomal/endosomal transmembrane protein, battenin)
- COL4A3 (collagen type IV alpha 3 chain)
- CPNE6 (copine 6)
- CPOX (coproporphyrinogen oxidase)
- CXCL13 (C-X-C motif chemokine ligand 13)
- DDR2 (discoidin domain receptor tyrosine kinase 2)
- DNAH9 (dynein axonemal heavy chain 9)
- DRAM1 (DNA damage regulated autophagy modulator 1)
- EIF5A (eukaryotic translation initiation factor 5A)
- ENPP1 (ectonucleotide pyrophosphatase/phosphodiesterase 1)
- EVX1 (even-skipped homeobox 1)
- FAM135A (family with sequence similarity 135 member A)
- FBXW10B (F-box and WD repeat domain containing 10B)
- FPGS (folylpolyglutamate synthase)
- GATD3 (glutamine amidotransferase class 1 domain containing 3)
- GJD2 (gap junction protein delta 2)
- HBB (hemoglobin subunit beta)
- HESX1 (HESX homeobox 1)
- HLA-DRA (major histocompatibility complex, class II, DR alpha)
- HNRNPL (heterogeneous nuclear ribonucleoprotein L)
- HOOK2 (hook microtubule tethering protein 2)
- IGSF3 (immunoglobulin superfamily member 3)
- ITGB3 (integrin subunit beta 3)
- LDB3 (LIM domain binding 3)
- LHX1 (LIM homeobox 1)
- LINC00574 (long independently transcribed non-coding RNA 574)
- LINC01565 (long independently transcribed non-coding RNA 1565)
- MAPKAPK2 (MAPK activated protein kinase 2)
- MTCL1 (microtubule crosslinking factor 1)
- MTERF3 (mitochondrial transcription termination factor 3)
- NGRN (neugrin, neurite outgrowth associated)
- NOP14-AS1 (NOP14 antisense RNA 1)
- NR2F6 (nuclear receptor subfamily 2 group F member 6)
- NUS1P3 (NUS1 pseudogene 3)
- PDE4DIP (phosphodiesterase 4D interacting protein)
- PNLIPRP2 (pancreatic lipase related protein 2 (gene/pseudogene))
- PPFIBP2 (PPFIB scaffold protein 2)
- PPP2R5A (protein phosphatase 2 regulatory subunit B'alpha)
- RAB11FIP2 (RAB11 family interacting protein 2)
- RAB27A (RAB27A, member RAS oncogene family)
- RECK (reversion inducing cysteine rich protein with kazal motifs)
- REX1BD (required for excision 1-B domain containing)
- RUVBL1 (RuvB like AAA ATPase 1)
- ST3GAL6 (ST3 beta-galactoside alpha-2,3-sialyltransferase 6)
- TBPL1 (TATA-box binding protein like 1)
- TJP1 (tight junction protein 1)
- TMEM230 (transmembrane protein 230)
- WASHC3 (WASH complex subunit 3)
- ZNF821 (zinc finger protein 821)
- ZNF83 (zinc finger protein 83)
- ZNF862 (zinc finger protein 862)
- ZNF91 (zinc finger protein 91)
